# LJP005 MCF10A 3H-radicicol-0.12

Organism: Homo sapiens
Source: Enrichr library LINCS L1000 Chem Pert
Set type: genes differentially expressed after treatment with a drug or compound
Resource: https://clue.io/

Up-regulated or higher (27):
- NR2F2 (nuclear receptor subfamily 2 group F member 2)
- DNAJB1 (DnaJ heat shock protein family (Hsp40) member B1)
- GADD45B (growth arrest and DNA damage inducible beta)
- HSPA6 (heat shock protein family A (Hsp70) member 6)
- SPR (sepiapterin reductase)
- BAG3 (BAG cochaperone 3)
- COL18A1 (collagen type XVIII alpha 1 chain)
- LITAF (lipopolysaccharide induced TNF factor)
- HSPA8 (heat shock protein family A (Hsp70) member 8)
- BASP1 (brain abundant membrane attached signal protein 1)
- MARCKS (myristoylated alanine rich protein kinase C substrate)
- TMEM97 (transmembrane protein 97)
- COCH (cochlin)
- HMOX1 (heme oxygenase 1)
- ALDH1A1 (aldehyde dehydrogenase 1 family member A1)
- HSPH1 (heat shock protein family H (Hsp110) member 1)
- ETNPPL (ethanolamine-phosphate phospho-lyase)
- CLDN10 (claudin 10)
- DNAJB2 (DnaJ heat shock protein family (Hsp40) member B2)
- UCHL1 (ubiquitin C-terminal hydrolase L1)
- C6orf62 (chromosome 6 open reading frame 62)
- P4HA2 (prolyl 4-hydroxylase subunit alpha 2)
- HSPB1 (heat shock protein family B (small) member 1)
- IER5 (immediate early response 5)
- PIR (pirin)
- CASP7 (caspase 7)
- HSPA2 (heat shock protein family A (Hsp70) member 2)

Down-regulated or lower (48):
ADRB2, AKAP12, AREG, C2CD5, CCNB1IP1, CCND2, CD9, CEMIP, CHST2, COLEC12, CRIP1, CSTA, CXCL11, DCN, DUSP5, DUSP6, EGR1, EGR3, EMP1, FN1, GDF15, HBB, IER3, JADE2, KLF6,
LDLR, MYC, NFIL3, NFKBIA, NT5E, PDGFA, PDGFRA, PDLIM5, PHLDA1, PXDN, RPL36, S100A8, SATB1, SCNN1A, SERPINE1, SERPINE2, SRSF6, TFF3, TIPARP, TLR4, TM4SF1, ZFP36, ZFP36L2
